# CRCGN011_HEPG2_24H:C20

Organism: Homo sapiens
Source: Harmonizome dataset Carcinogenome Chemical Perturbation Carcinogenicity Signatures
Set type: small molecule perturbation
Association: gene-small molecule perturbation associations by differential expression of gene following small molecule perturbation
Measurement: gene expression by L1000 assay

mitoxantrone 10.0 um perturbation at 24 h in HEPG2 (Carcinogenome)

Increased expression (1000):
BZW2, LAGE3, HSPA1A, STIMATE, PTPN6, LSR, UBE2L6, GHR, DECR1, MUC1, PTK2B, HERC6, SNX7, DNMT3A, ITFG1, MSRA, EPN2, NOTCH1, TRAPPC6A, NMU, UNC13A, NR1H2, IFNAR1, TIMP2, FUT1,
MCOLN1, TLR3, KCNK1, SOX2, CSK, H1-5, CEBPD, IL1B, PPARG, TMEM40, FCHO1, HEBP1, GPC1, TMEM212, RGCC, RSU1, CCNA1, IKBKE, NPHS1, CAB39L, PROZ, LRRTM2, RANBP17, NUCB1, SHC3,
RAI14, COX16, SFTPB, ADRB2, SQOR, PRKX, OS9, GPR45, DPH2, NCK2, ICAM5, PSME3IP1, CTSD, TENT4A, GNL1, HUNK, EDN1, EXD3, ADAMTS13, ACKR5, SSR4, H2BC9, CPNE7, BCAP31, H2BC3,
NOSIP, PIK3CA, SH3BP5, STK10, H2BC21, HSFX2, SLC12A3, LYN, TESK1, TBX6, MTMR1, H2BC14, OPRK1, VSX1, RFNG, AMELY, GDI1, TBX5, KITLG, LPAR3, PACSIN1, TERT, PSG2, PLP2, RTL10,
H2BC5, RUFY1, ADGRF1, H2BC12, TSEN2, NKX6-1, CPLX3, SH3D19, OXCT1, ATP6V1F, SLC25A14, TMEM109, KCNA4, H2AC7, SOCS2, SLC28A1, HTR1E, RAB11FIP2, SHROOM2, WRNIP1, CETN3, SLC16A8, SLC5A4, PLPPR4, H2AJ,
CCDC30, PRKCE, CXCR4, FLT4, SLC35B1, RNLS, CACNA2D1, TOP6BL, FAABTP, BUB1B, ARL4C, CSPG4, MYCN, CEP63, CTSL, NVL, HTR6, PTK2, SAMD14, KLHL1, GABRA3, SYNGAP1, STEEP1, SYP, TAS2R4,
CIAO3, PTCRA, TRHDE, SLC68A1, KCNF1, HSPB1, ARHGEF16, KCNJ2, SBDS, ST7L, FAM246A, RAB25, LGMN, PPFIA3, SCD5, BHMT, COLEC10, ZNHIT1, ODAD2, GADD45A, DUOX1, GRHL2, TSC22D3, WNT8B, GNAT2,
CDH6, OR7C2, LOXL1, DPF1, TMED9, CCDC25, LGI2, H1-2, SLC17A1, SLC30A3, GLI1, LRRK1, MECR, SLC4A5, BNC1, NCAN, RTL8A, LILRA4, GAA, BORCS8, CYP2A13, NOL3, IFT22, GPR32, ARMCX4,
SORCS3, FBXO40, PCCB, OCRL, FGF23, CNGB3, EFR3B, EPN3, TGFBR2, FCN3, SPTBN2, KCNK10, UBE2W, TSPAN12, OR1E2, PTPRS, POGLUT1, RDH16, ULBP1, CRELD2, TRMT2B, CRIM1, RIN1, CYP4A11, HMX1,
TRAP1, SMIM40, CRX, KIR2DL5A, HOXA3, NAB2, RALYL, DGKA, TYROBP, RRH, PSPN, EMC10, CACNG3, CST8, SPIN2A, IL3RA, FAM204A, VAMP7, PLA2G4A, HIF3A, AVPR2, CYP4B1, FZD1, GJD2, PPP1R13B,
NEU2, SHB, SYT13, RPS6KA2, H2BC4, KCNJ5, HTR1A, C5AR2, CD200R1, KIAA0319, ADI1, LUZP4, FGF5, G6PC2, TDRD3, GRIN2B, UCP1, H1-4, DHRS7, RFX3, GFER, ESRP1, GSTT4, SARM1, BRINP1,
INSL5, B4GALNT1, COBLL1, KIRREL1, FGFR2, ADAT1, FKBP6, LAMP3, VGLL1, DFFA, OTOR, SRD5A2, SEMA3E, PDE5A, GPR87, ACOT13, TMEM143, GAL3ST4, OR51E2, HABP2, GBA3, CD9, PSMD9, AIPL1, TGFA,
ALDH3A2, CAV2, PTGS2, SIGLEC6, MYCBP, TIMM50, RBMS2, SCNN1A, OVGP1, CYP26A1, FCRLB, NIPAL2, GIT1, HSD17B10, ADGRG1, PLCH2, MTFR1, IKZF2, SLIT3, LMAN1, PSG5, HOXB3, BAIAP2, SLC27A3, PIGT,
MMP2, RBM41, CCL2, DNAH7, POLR1B, RSAD2, IL10RB, GRIK4, MYOZ3, PKD2L1, CD83, DCAF4, RNF44, XRCC2, VRTN, MLLT11, MAPK11, NT5E, NIPAL3, PTMS, SEMA4F, GPR50, CYP2A6, ADGRL1, CAMKV,
DAGLA, RMDN3, SLC34A2, KALRN, STMN3, TEX13A, KCNA1, DLK2, CMC4, HEMK2, GRM5, CYP2W1, CETN1, RGS1, WNT10B, MKRN3, SGCB, GRK2, KCNG1, CALM3, CAPN1, ACKR2, SYN3, PDE9A, YWHAZ,
F11R, SPRYD7, ECM1, FJX1, OR2C1, NRP1, CNTNAP3B, HAO2, SLC18A3, FSTL4, MAN1A2, CHRNA10, USP53, NHLH1, PGRMC1, FSCN2, CHRNG, PACC1, FLRT3, SPTLC3, MAPK8IP2, CNPY4, KRT37, BCAM, ESRP2,
SLC7A10, TOM1L2, NKAIN1, ATP2C2, KCNS3, BDKRB1, AQP2, DNASE1L1, MAGEA8, KRT3, TMCC2, MYL9, TCEANC2, CORT, F2RL2, ATP12A, N4BP3, TRPM6, H2AC11, PRAMEF10, FIS1, AP3B2, PRKAG2, ZBED2, MARCO,
H2BC15, ATP6V0B, NUCB2, MSI1, SLC6A9, MAPK9, LCN2, IGFBP5, DDX41, SLC34A1, GDF2, ADCY6, RAB36, PTPRU, OR10H1, SLITRK2, NOPCHAP1, ZFR2, C2CD2, SLC22A13, TRIM13, MAMLD1, RBX1, THSD4, MRC2,
REM1, CREB3L2, TMEM63A, KIAA1549L, PPP2R5C, TGFB3, SPINT1, CA4, CEMP1, TRIM11, HPCA, ZNF74, PSG11, HS6ST1, CABP5, GLP1R, PTP4A3, RUBCNL, NTRK3, CEP162, RAPGEF1, FRMPD4, PARP8, SPINT4, DNAH9,
INHBC, NLGN3, PCDHGB5, KLHDC8A, PECAM1, CLCN1, GALNT12, KLK15, IFNA13, OTUD7B, PLEKHA1, GAD1, SEPTIN5, ADCYAP1R1, SIPA1L3, FGFBP1, SLC8A2, KIAA1614, KCNA5, ALDH5A1, CHAC1, ITSN1, DYNLT3, CYP1A2, ADAM18,
KHDRBS2, CRMP1, KCNIP2, LRPAP1, SYNJ2BP, POLH, GUK1, PGAP4, TACSTD2, CTNND1, CAMK2N1, IKZF4, PHACTR1, DUSP11, PCSK2, ZFP36, CYB561, MYO1B, CATSPERH, PROP1, GABRQ, PRR15L, H2BC6, SLC17A4, KRT32,
CUBN, TOMM34, F8, ZNF710, WNT7B, IGFBP2, PRKACG, ASMT, KCTD17, SLC27A6, KIAA0408, WDTC1, PNLIPRP1, GTF3A, PLXNB1, MGST3, MARK1, ADRA2B, EXD2, RIC3, ATG12, GPLD1, CAV1, PTH1R, NXPH3,
PNLIPRP2, S100A14, TAS2R16, PERP, C1GALT1C1, DGCR6L, SACK1E, DSE, SDF4, SCAMP1, ARHGEF9, AP2S1, MAGEA9B, NECAB2, AGER, CEP70, CD46, STAP2, CRELD1, TAS2R7, HTR3B, KCNB2, CAMK2A, UBQLN2, CHST1,
CRIP2, TAFAZZIN, ZNF286A, ZNF385D, IBSP, SHBG, ABCG4, EPAS1, INPP5B, GJA8, GRAPL, NDUFB2, GAP43, PRMT8, INSRR, CACNA1F, PLEKHG5, EXTL3, DGKH, IFT38, MOK, GPATCH2L, RPS5, SECTM1, FBXL12,
CACNG4, CDH22, SNX13, RAPGEFL1, RGSL1, GDF5, PLXNA3, TCFL5, CCDC186, TFAP2A, FAM234B, PHAF1, DENND1A, GNAT1, PCLO, DCUN1D2, BCL11A, MEF2C, TRPM4, OR3A3, SLC1A7, ANXA8L1, USP46, NPDC1, GABRD,
GABRR2, H3C7, CACNB3, H2AC19, FAM162A, OPN1MW3, GABRB2, PAX1, ZNF638, ADAP2, GRIK1, PRCP, MEPE, KRT4, NCS1, KCNJ1, FAM153A, EGF, NGB, SEMA3F, CIAO2B, KCNA10, NDUFA5, CD5L, RBBP9,
MC2R, WASHC5, POU6F1, EDN2, TRAPPC14, MYH15, WDR76, TRIM49D2, MOSPD1, PDE1B, PADI1, PROS1, HIRIP3, GPR176, SYBU, TBX4, IDS, YPEL5, OR1A1, RUNX2, ATP11B, MBD5, ULK1, EML3, PGLYRP4,
FXYD7, CASS4, NTSR1, PLAAT2, POM121, PRKG2, NFU1, ITGB3, SGPP2, PTGIR, DDX42, ARL3, TBX10, ARHGAP25, ARHGEF7, TANC2, MYBL2, GPR85, HOXC13, KCNB1, HSF2BP, GNG11, TGM1, CYP11B2, PI4K2A,
MID2, FPR3, NSDHL, ATP8B2, ROM1, IFNA6, CNTN5, CHST4, RPS6KA6, TBXA2R, DCUN1D4, MADCAM1, RNF125, TRHR, IFT54, NEMP1, SPAG8, GRIN2A, ATF7, NALF2, NOP53, MASP1, ZIC3, MAPK10, PKMYT1,
ADAM9, ATP6V1E1, OR7C1, AKT1, JAG2, TRAPPC9, HAGH, BEX3, DOLPP1, NDUFB5, FRMD1, PODNL1, MAN2B1, VAV2, SLC14A2, XPNPEP3, ITGAE, KAT2B, ST14, MAOA, CTNND2, RBPJL, SLC2A11, MC5R, S100A5,
GRM8, PNMA3, TBX1, PYDC1, CTBP2, CEP41, FABP3, SFTPD, KL, SLC24A1, SORBS3, SCIN, RETREG1, TRADD, LOC124903372, NMBR, PRRG4, SPARC, TEK, ART4, CHRM2, CCR3, GBX2, ANXA11, ANGPTL3,
CLIC5, MECP2, IGFBP3, PRDM9, RNF5, SVEP1, FABP2, UBL5, SLC1A2, ADM, ZSCAN2, UNC5B, PHC1, MMP16, PCDHB13, CHRNA2, ETS1, SPATA7, CHST8, TRIM39-RPP21, IQCC, ADCYAP1, MYO9A, PSG9, CELSR2,
SH2D3A, SLC17A5, CERS6, HSPA1B, CYTH3, TMLHE, NOMO3, ISYNA1, SCAI, HPSE, TCEA2, ADAMTS8, APOL5, CHST12, ZHX3, EPHA4, FAIM, EML1, NKX2-1, SCN4A, TRIM38, GLYAT, MEIS2, MYBPC3, OR2H1,
ATP6AP1, IL36A, ST3GAL5, MMP13, AQP7, AP3S1, SLC10A1, NDUFA7, NDUFAF5, RARG, TP53TG5, NDST3, CCDC82, SNAPC3, RB1, FUT5, TRIM46, SPAG7, SIRT5, FEZF2, EMX1, ALX3, GPRIN2, THSD1, OR1D2,
RNASE6, ADCY9, TFDP3, GTF2H3, RIPK4, HDGFL3, ADGRD2, CPM, LY6E, NUAK2, B3GALT2, CASR, DSCC1, GRM6, RBM8A, WNT4, SYNPO, CTXND1, CELA3B, IQSEC3, PHKB, PCDHGC3, SIPA1L1, BIRC7, TMEM140,
H4C15, TBC1D9B, SCNN1B, WASF3, STX12, KCNIP1, ALG12, SSTR3, MEGF6, FOXD1, USP9Y, ARR3, PLCB2, ANO2, EHF, PTPN13, ALDH7A1, JADE2, PLPBP, MMP24OS, AKR1A1, LMO1, GSTO1, IQCE, SNCA,
TLE6, PSG7, MOCS1, NPHS2, PLA2G2F, CLBA1, PCOLCE2, PLOD3, PAX4, CLDN14, ZNF154, KCND3, OR1F1, PCDHA2, KRT38, MRPL57, NXPH4, ST6GALNAC5, SMPD1, ZNF507, ALOXE3, SLC66A3, ANKH, DOCK5, DNAI4,
CHMP2A, CLCNKA, PRKN, KRTAP5-2, TRIM62, INKA2, SEC14L4, VCY1B, ERC2, OSTF1, EYA3, GJA5, UTY, CCRL2, RUSF1, MPPED1, SPAM1, WDR5B, HTRA1, CELSR1, SDC1, NHLRC2, MSR1, STRADA, CTSV,
ABCA7, ECH1, SLC4A8, ZNF532, MTNR1A, FMO4, ITM2C, IL5RA, JPH2, CREBL2, IFNA10, PPL, ENTHD1, ARPIN-AP3S2, S1PR2, RNF103-CHMP3, DYRK3, KCNV1, RBFOX1, KRT12, AIRE, ELMO3, CDKL1, ANKS1B, PACS1,
GP6, TRPV5, SLC22A7, CKMT1A, CIDEA, ASCL1, GABRB1, TMEM50A, H2BC17, CDH10, SERPING1, MYL6, HOXC8, CALCR, GPR153, RPL26L1, UQCR11, CD47, PAFAH2, NMRK1, HTR7, ERCC5, CPLANE1, GCNT4, H1-3

Decreased expression (578):
CEBPA, PUF60, NFKBIA, THAP11, MYC, TIMM9, INPP1, KEAP1, TXLNA, CDC20, DNM1L, C2CD5, IER3, CDK7, ZW10, CCNA2, CASC3, CDKN1B, KLHL21, PIK3R4, MRPS2, PLK1, ATP1B1, SCAND1, CASP3,
TOP2A, ARFIP2, LBR, ADO, TCERG1, SUV39H1, PLEKHJ1, GLOD4, TXNRD1, DCK, STUB1, BLCAP, PPP2R3C, RFC2, BMP4, ABL1, TRIB1, RPP38, USP1, NUP85, RBM15B, HEATR1, CLTC, KDM3A, PCNA,
SCAF8, JMJD6, EAPP, DUSP6, UBE3C, CDC25B, ZDHHC6, FASTKD5, YTHDF1, TRIB3, MRPL12, DDIT4, TMEM185B, TM9SF3, TTC4, NRBF2, MELK, ATMIN, IARS2, WDR37, DDX10, KLHDC2, ABCF3, SUPV3L1, BDH1,
MAPKAPK5, ST6GALNAC2, CLPX, TBP, RGS2, MVP, SACM1L, IST1, FOSL1, RNASE7, FAT1, AAR2, ZBTB35, TFB2M, TWF2, POLD4, ZMIZ1, HMGCS1, IFRD2, KIF14, MAP3K4, SLC7A5, ZNF518A, CHERP, TEFM,
AARS1, NCK1, TLE1, KHDC4, VAT1, PRCC, TRAPPC4, AFG3L2, RPS6KC1, NT5DC2, RNMT, GGNBP2, BLVRA, RBM14-RBM4, ID2, TMEM115, POLE2, HAT1, STAM, CDKN2AIP, RABGEF1, VGLL4, SPAG4, NELFB, CHMP6,
MRPL46, PRPF38B, HDAC4, ETNK1, CEP76, CKAP5, PPP4R3B, MSL1, ADNP, KIN, GABPB1, IBTK, IDI1, FZD7, AATF, PPM1D, DHX29, BYSL, GMFB, SLC25A46, HSPA14, TIPIN, NUP43, VPS26A, MARCHF7,
DHX30, LRRC42, BCOR, NUP98, FAH, AURKA, FRAT2, SAV1, GRPEL1, CDC6, CDKN2A, IQGAP2, EMC8, SNAPC1, PLP1, SRP54, BLTP3B, COA3, GTPBP6, SRRD, EIF4ENIF1, TRAPPC3, MRPS35, IGF2BP2, IGFBP1,
COPB1, EDC4, MFAP1, PPP1CC, TARBP1, DCPH1, CEBPG, CDK1, PPP1R8, PISD, GNA11, RNPS1, LANCL2, NPC1, INTS13, SDHAF1, CDC123, UBE4A, RAD51C, SIRT1, GCNT3, SPDL1, LIPG, H2AX, SNIP1,
TSPAN8, GEMIN2, SOX9, TUFM, TBPL1, MAEA, MARCKSL1, ARPP19, PRUNE1, FNBP4, CAPN7, KAT5, ZNHIT3, CDC42EP4, DDX28, WDR43, SIX1, KIF13B, HERPUD1, PMPCA, EMC6, MRPL18, ABTB2, CDK6, WEE1,
IP6K1, RAB22A, SLC19A2, MAPK1IP1L, CRBN, GALK1, PREB, TASOR2, CENPC, ASDURF, SS18L2, LTF, SRSF2, ARCN1, ATP7B, ANKRD17, DDX52, CST4, FEM1B, SYNGR3, ASXL1, ZNF207, TCP1, CLTA, PRKCD,
ATG14, TTC27, SRC, GRWD1, WDR6, EIF4H, PSMC6, MAT2A, PDCD2, ABT1, EFHD2, SLC25A38, RNF4, RAB5C, MRPS7, FAM168B, RAB9A, MAP3K8, PTBP1, MOGAT2, GPATCH8, DYNC1LI1, MRM3, MRGBP, WIPF2,
PRPF3, BAG2, SASH3, CHKA, EMC9, FGFR4, CYTH1, UTP3, CGRRF1, POLR3E, UTP6, SP2, CTDNEP1, PPY, PDF, SPPL2A, TDG, SUZ12, PSMB8, PDSS1, CTR9, CST1, LAMTOR3, PELO, SBNO1,
RBM39, SMIM10L1, TMEM11, MRFAP1L1, SPATA2, MGA, SNRNP25, NUDT19, WDR82, ANKRD10, RIOX1, MAK16, ELOVL1, DHRS11, DNAAF2, C5, GPC3, EPS15, TNFRSF1A, PSMD3, VAPA, BICRAL, PPRC1, CTCF, UBP1,
RNF220, CBLL1, WTAP, GNAS, NIP7, PACSIN3, LRP10, AKAP8, CAPN15, MAP7D1, MAP2K2, TIMM23, MTO1, GNE, PIP4K2B, SMAP1, KDM1A, APOA1, SESN1, RTCB, SEC16A, MED23, USP22, SAP30, ZNF7,
PSMG2, TSC1, ASCC3, RLF, MRPL9, DHX15, SF3B4, POLR2D, MRPL16, CHUK, PEBP1, CAB39, CAPN3, SRSF3, EIF5, LASP1, GATB, TWNK, SARS2, TMEM186, GTPBP4, HMGXB4, ZNF106, DBF4, MAPK6,
ZPR1, SPRY2, CENPN, RPL36AL, FAM216A, FBXO5, GPKOW, SERF1A, GCA, EEIG1, MPST, GEMIN4, SEPHS2, ALG6, NAA15, LRRC20, RRP1B, GPD1L, EIF2AK3, DPAGT1, SF3A1, SMG8, ARF6, SKIC2, TOP2B,
RCC1L, SNRNP40, AGR2, FEN1, FKBP11, TTC38, BTBD3, BTG1, SLC4A1AP, ZNF443, SAC3D1, GPN2, PES1, POU2AF1, LOC124900388, SLC25A13, PTCD3, EIF1B, UCK2, CX3CR1, TSTD1, SMPD4, DEPTOR, CHD8, RNF31,
TSPYL1, TMUB2, ATF4, VPS4B, CCDC86, PUM2, ALDH1A1, CHST11, UPF2, ZDHHC14, ACOT2, CHSY1, NPR2, HMGCR, TACC3, HNRNPF, ZNF318, NOLC1, HSD17B2, TIMM13, SLC22A3, SULT1A2, ASF1A, AP1G1, METTL13,
TMEM135, RHOF, PSMG1, PDCD6IP, TFE3, RPAP1, LARS2, RNF103, PRMT3, HLA-DRB3, TUBB4A, VCPKMT, SUCO, TFAM, TBC1D3G, NRIP1, GMPPA, HLA-DRB4, NME6, NTAQ1, HDAC1, SDAD1, SFSWAP, TPK1, VSIG2,
OXSR1, KBTBD2, SDHD, NELFA, DLGAP5, NUP54, TRPC4AP, SETD5, ABCE1, CRK, GCH1, ZNF672, AXIN1, HIF1A, SNUPN, AGO2, ZNHIT6, SLF2, NPLOC4, SLC25A44, S100P, UBE2D1, USP14, LYSET, MSH6,
UQCR10, PUM1, CNNM4, CARM1, TAC1, NLRX1, SIK3, PCF11, EIF3B, SLC35A1, PLIN3, WDR33, APOC3, PYGB, FLVCR2, NAV3, TUBG1, AHSG, RYR1, PHLPP1, NCOA6, ZNF263, IRF2, RBM12, TNFRSF21,
CSTF3, GCSH, MRPS30, SUPT16H, UTP11, PLCXD1, MED21, MRPL49, RBBP4, DAZAP1, PLAGL2, ASF1B, HKDC1, ATXN2, SAP130, UGDH, TMEM267, SPHK1, EXOSC9, TRAPPC12, PEPD, CHMP1A, LMO2, SNTB2, INPPL1,
RESF1, HAPSTR1, HMGCS2, VEZF1, CCNB2, SLC61A1, WDR18, FOXK2, ZNF143, MGST2, SLC33A1, KDM5A, NIF3L1, SLC52A2, RETREG3, PFKP, NECAB3, IER2, UGT2B28, INTS5, ORAI3, UAP1, LIF, SACS, RHOG,
CST2, NUP133, ISG20L2
